PF-00562151-00-5954
Homo sapiens, Harmonizome dataset CMAP Signatures of Differentially Expressed Genes for Small Molecules

Set type: small molecule perturbation
Association: gene-small molecule associations by differential expression of gene following small molecule perturbation
Measurement: gene expression by microarray

Increased expression (100):
- PPP1R14D (protein phosphatase 1 regulatory inhibitor subunit 14D)
- PIP5K1A (phosphatidylinositol-4-phosphate 5-kinase type 1 alpha)
- NUMA1 (nuclear mitotic apparatus protein 1)
- CHRM3 (cholinergic receptor muscarinic 3)
- H2AC14 (H2A clustered histone 14)
- ZNF365 (zinc finger protein 365)
- NFKBIL1 (NFKB inhibitor like 1)
- DAAM2 (dishevelled associated activator of morphogenesis 2)
- NCAPH2 (non-SMC condensin II complex subunit H2)
- PSG9 (pregnancy specific beta-1-glycoprotein 9)
- CA4 (carbonic anhydrase 4)
- CDC14A (cell division cycle 14A)
- U2AF2 (U2 small nuclear RNA auxiliary factor 2)
- EHD2 (EH domain containing 2)
- ZNF701 (zinc finger protein 701)
- RUSC2 (RUN and SH3 domain containing 2)
- CCDC68 (coiled-coil domain containing 68)
- RPL23AP32 (ribosomal protein L23a pseudogene 32)
- PFKFB2 (6-phosphofructo-2-kinase/fructose-2,6-biphosphatase 2)
- ADCK2 (aarF domain containing kinase 2)
- DRD1 (dopamine receptor D1)
- SPRY4 (sprouty RTK signaling antagonist 4)
- VEGFB (vascular endothelial growth factor B)
- EGR1 (early growth response 1)
- NBL1 (NBL1, DAN family BMP antagonist)
- NGDN (neuroguidin)
- NOX1 (NADPH oxidase 1)
- EGR3 (early growth response 3)
- LIF (LIF interleukin 6 family cytokine)
- CYB5R2 (cytochrome b5 reductase 2)
- EDA2R (ectodysplasin A2 receptor)
- LCOR (ligand dependent nuclear receptor corepressor)
- SLC25A40 (solute carrier family 25 member 40)
- STX2 (syntaxin 2)
- COMT (catechol-O-methyltransferase)
- ZNF37BP (zinc finger protein 37B, pseudogene)
- RUNX1T1 (RUNX1 partner transcriptional co-repressor 1)
- ZCCHC14 (zinc finger CCHC-type containing 14)
- LAT2 (linker for activation of T cells family member 2)
- ZNF137P (zinc finger protein 137, pseudogene)
- SH2B1 (SH2B adaptor protein 1)
- INPP4A (inositol polyphosphate-4-phosphatase type I A)
- RAD51 (RAD51 recombinase)
- MAP1B (microtubule associated protein 1B)
- HOXA10 (homeobox A10)
- BAIAP3 (BAI1 associated protein 3)
- SZT2 (SZT2 subunit of KICSTOR complex)
- PCDHB13 (protocadherin beta 13)
- NF1 (neurofibromin 1)
- IRF5 (interferon regulatory factor 5)
- BDKRB2 (bradykinin receptor B2)
- ZFTRAF1 (zinc finger TRAF-type and ring finger containing 1)
- ABCC3 (ATP binding cassette subfamily C member 3)
- DUSP4 (dual specificity phosphatase 4)
- FOSL1 (FOS like 1, AP-1 transcription factor subunit)
- CFAP69 (cilia and flagella associated protein 69)
- RHOBTB2 (Rho related BTB domain containing 2)
- ZDHHC14 (zDHHC palmitoyltransferase 14)
- KRT17 (keratin 17)
- CLBA1 (clathrin binding box of aftiphilin containing 1)
- PTCRA (pre T cell antigen receptor alpha)
- PICK1 (protein interacting with PRKCA 1)
- AQP3 (aquaporin 3 (Gill blood group))
- OASL (2'-5'-oligoadenylate synthetase like)
- CLCF1 (cardiotrophin like cytokine factor 1)
- NR4A1 (nuclear receptor subfamily 4 group A member 1)
- A2M (alpha-2-macroglobulin)
- RAB28 (RAB28, member RAS oncogene family)
- MAFF (MAF bZIP transcription factor F)
- NR4A2 (nuclear receptor subfamily 4 group A member 2)
- PIK3CD (phosphatidylinositol-4,5-bisphosphate 3-kinase catalytic subunit delta)
- MAX (MYC associated transcriptional regulator X)
- DYRK3 (dual specificity tyrosine phosphorylation regulated kinase 3)
- PAOX (polyamine oxidase)
- SPART (spartin)
- ETV5 (ETS variant transcription factor 5)
- NFKBIB (NFKB inhibitor beta)
- DUSP6 (dual specificity phosphatase 6)
- ABI2 (abl interactor 2)
- TUBBP5 (tubulin beta pseudogene 5)
- PRSS53 (serine protease 53)
- OTULINL (OTU deubiquitinase with linear linkage specificity like)
- H3C6 (H3 clustered histone 6)
- BGN (biglycan)
- TCF7L2 (transcription factor 7 like 2)
- MLX (MAX dimerization protein MLX)
- ADCY7 (adenylate cyclase 7)
- MYO1F (myosin IF)
- ITGA6 (integrin subunit alpha 6)
- FRMD1 (FERM domain containing 1)
- CYP2B7P (cytochrome P450 family 2 subfamily B member 7, pseudogene)
- LAMP1 (lysosome associated membrane protein 1)
- KCNAB1 (potassium voltage-gated channel subfamily A regulatory beta subunit 1)
- RAPGEF5 (Rap guanine nucleotide exchange factor 5)
- MLXIPL (MLX interacting protein like)
- ADGRG1 (adhesion G protein-coupled receptor G1)
- RANBP1 (RAN binding protein 1)
- GK (glycerol kinase)
- RPL7 (ribosomal protein L7)
- LIME1 (Lck interacting transmembrane adaptor 1)

Decreased expression (95):
- CARD9 (caspase recruitment domain family member 9)
- COLEC11 (collectin subfamily member 11)
- P2RY1 (purinergic receptor P2Y1)
- NSUN6 (NOP2/Sun RNA methyltransferase 6)
- CCL22 (C-C motif chemokine ligand 22)
- NME5 (NME/NM23 family member 5)
- DNAH17 (dynein axonemal heavy chain 17)
- HTR1D (5-hydroxytryptamine receptor 1D)
- ODAD2 (outer dynein arm docking complex subunit 2)
- PDE6B (phosphodiesterase 6B)
- SNTA1 (syntrophin alpha 1)
- GDAP1 (ganglioside induced differentiation associated protein 1)
- ART1 (ADP-ribosyltransferase 1)
- ENTREP2 (endosomal transmembrane epsin interactor 2)
- ATP10D (ATPase phospholipid transporting 10D (putative))
- LINC00339 (long independently transcribed non-coding RNA 339)
- ZNF10 (zinc finger protein 10)
- PLA2G2A (phospholipase A2 group IIA)
- TPSG1 (tryptase gamma 1)
- PLA2G4C (phospholipase A2 group IVC)
- EXD3 (exonuclease 3'-5' domain containing 3)
- ATAT1 (alpha tubulin acetyltransferase 1)
- ASIC2 (acid sensing ion channel subunit 2)
- CA5BP1 (carbonic anhydrase 5B pseudogene 1)
- GPATCH2L (G-patch domain containing 2 like)
- ADM (adrenomedullin)
- NNAT (neuronatin)
- ZNF304 (zinc finger protein 304)
- MC3R (melanocortin 3 receptor)
- SLC67A1-AS (SLC67A1 antisense RNA)
- OR1D2 (olfactory receptor family 1 subfamily D member 2)
- VHL (von Hippel-Lindau tumor suppressor)
- RNF122 (ring finger protein 122)
- TMEM158 (transmembrane protein 158)
- LHX3 (LIM homeobox 3)
- VEZT (vezatin, adherens junctions transmembrane protein)
- SCD5 (stearoyl-CoA desaturase 5)
- LPAR3 (lysophosphatidic acid receptor 3)
- PCDHGA8 (protocadherin gamma subfamily A, 8)
- GRM2 (glutamate metabotropic receptor 2)
- TRAIP (TRAF interacting protein)
- ALS2CL (ALS2 C-terminal like)
- UPK2 (uroplakin 2)
- SPACA9 (sperm acrosome associated 9)
- MAPK10 (mitogen-activated protein kinase 10)
- NOS1AP (nitric oxide synthase 1 adaptor protein)
- MUC3B (mucin 3B, cell surface associated)
- ADAMTSL4 (ADAMTS like 4)
- CDH18 (cadherin 18)
- OPRPN (opiorphin prepropeptide)
- KLF3 (KLF transcription factor 3)
- GPRC5D (G protein-coupled receptor class C group 5 member D)
- IQSEC2 (IQ motif and Sec7 domain ArfGEF 2)
- HCAR3 (hydroxycarboxylic acid receptor 3)
- APOBEC2 (apolipoprotein B mRNA editing enzyme catalytic subunit 2)
- TRANK1 (tetratricopeptide repeat and ankyrin repeat containing 1)
- MATK (megakaryocyte-associated tyrosine kinase)
- ZNF747 (zinc finger protein 747)
- ECEL1 (endothelin converting enzyme like 1)
- TBC1D19 (TBC1 domain family member 19)
- TMCC2 (transmembrane and coiled-coil domain family 2)
- KCNE2 (potassium voltage-gated channel subfamily E regulatory subunit 2)
- SEMA7A (semaphorin 7A (JohnMiltonHagen blood group))
- KLRF1 (killer cell lectin like receptor F1)
- ERN2 (endoplasmic reticulum to nucleus signaling 2)
- CD53 (CD53 molecule)
- IFI6 (interferon alpha inducible protein 6)
- EPX (eosinophil peroxidase)
- AMH (anti-Mullerian hormone)
- KHDRBS3 (KH RNA binding domain containing, signal transduction associated 3)
- CDK3 (cyclin dependent kinase 3)
- IGSF6 (immunoglobulin superfamily member 6)
- ACSL4 (acyl-CoA synthetase long chain family member 4)
- MXD3 (MAX dimerization protein 3)
- LILRA6 (leukocyte immunoglobulin like receptor A6)
- CFAP45 (cilia and flagella associated protein 45)
- MX1 (MX dynamin like GTPase 1)
- B3GNT4 (UDP-GlcNAc:betaGal beta-1,3-N-acetylglucosaminyltransferase 4)
- GSTCD (glutathione S-transferase C-terminal domain containing)
- RUNDC3B (RUN domain containing 3B)
- LSP1 (lymphocyte specific protein 1)
- KCNN1 (potassium calcium-activated channel subfamily N member 1)
- INSL5 (insulin like 5)
- MRPL41 (mitochondrial ribosomal protein L41)
- NT5M (5',3'-nucleotidase, mitochondrial)
- NECAB2 (N-terminal EF-hand calcium binding protein 2)
- LOC157562
- NTF3 (neurotrophin 3)
- ACBD4 (acyl-CoA binding domain containing 4)
- FOXN2 (forkhead box N2)
- FUT5 (fucosyltransferase 5)
- AUTS2 (activator of transcription and developmental regulator AUTS2)
- IL12RB1 (interleukin 12 receptor subunit beta 1)
- RORC (RAR related orphan receptor C)
- TRABD (TraB domain containing)
